Gene list: BRD-K51385533
Species: Homo sapiens
Database: Harmonizome dataset LINCS L1000 CMAP Chemical Perturbation Consensus Signatures
Set type: small molecule perturbation
Association: gene-small molecule associations by differential expression of gene following small molecule perturbation
Measurement: gene expression by L1000 assay

Increased expression (240):
TXLNA DYRK1A MEPCE BHLHE40 CCNI BCOR DALRD3 TRMT5 CTCF ZNF672 SNRNP200 HNRNPUL1 C6orf62 USP22 LAMP1 QRICH1 TOB2 CRKL HCFC1 YLPM1 ZXDC FLOT2 SUSD6 JADE1 SRRT
KBTBD2 RNF220 TENT4A WDR6 CDK12 RBM14 GMEB2 NUMA1 ICE1 SEC61A1 MAML1 PABPC4 PTPN2 CHMP7 GON4L WWP2 KIFBP HNRNPM PHLPP1 CXXC1 TCN1 TBC1D5 KBTBD4 TRIM28 SYT17
ARNT USP11 CCDC93 EEF2 BUB3 YTHDC1 UBE2Z TSC2 MED13L WDR82 RELA CDCA8 VEZF1 RBM10 ZNF24 SREBF2 VGLL4 DAG1 PAK4 SRGAP3 BAG6 CEBPD NAA60 DDX54 KCTD7
CPSF4 SETD1B FRAT2 USF2 FRAT1 PLEKHM2 TMEM39B PARP1 FOXM1 NISCH ZC3H11A KAT5 SAFB2 TMEM214 JUND ERP29 PHGDH CDV3 ATG13 PTBP1 ARHGAP1 SAFB DACT1 IER2 IP6K1
VOPP1 NDST2 DENND4B GPI SPAG5 PKNOX1 RNPS1 TPR RNF19B HMGN2 CEACAM21 PRRC2C SEC16A ZNF142 SMARCD1 PLD3 LEPROTL1 FUS ATP9A ARPC4 NUP50 POLR2A MMP2 VPS52 ZNF768
DENND5A USP21 HNRNPU NCSTN LMNA MSH6 EIF3L ABCF1 ADGRG3 GUSB BPI GSE1 RBM15 ZNF318 RPRD2 ACP2 MAP3K4 SF3A1 RAB26 PRL EDC4 PRKCSH ERBB2 STUM RBM23
UBA1 GAA INPP5B UBE4B CA11 CLIP2 TBC1D13 PIAS4 GLDC SNRNP70 PAPOLG INSM1 KIF21B NES CLASRP ATP6AP1 PI4KB MAN2B1 BICRAL PPP2R1B CCNF GBF1 TFF1 ZNF212 ERCC5
ADAR IPCEF1 ZDHHC7 FBRS CEMIP2 IST1 SART1 SMG6 MSL1 USP48 SLC6A2 VPS51 SLC22A3 PHF3 NDC80 CIRBP RAC1 NPTXR ZBTB40 ACKR1 CDK10 WIPF2 SFXN3 COL1A1 KEAP1
CDC25B KAT6A DDB2 RRBP1 PATZ1 ARID5B PSRC1 TBC1D2B RBPJ ACTMAP SYNE2 LRP1 HLX FIBP PHIP NFYC ADAM12 PHF1 RNF187 WDR37 IL6 PLXND1 CHD8 SMURF1 PPP2R5E
CENPF DCPS FAM168B EIF4B TCF25 C1R SFPQ TROAP UPF1 SREBF1 PPP1R11 AREL1 GANAB ANKRD55 YY1AP1

Decreased expression (187):
PRKAG2, PEX3, CRYZ, UCHL3, CYP2J2, TMEM40, N4BP2L1, APOBEC3G, PSMB8, HLA-DRA, TFB1M, LPXN, HACD3, GRPEL1, TRPM8, ARHGDIB, PI15, STK4, CUTC, RAB40AL, RPE, RGS10, MIPEP, WDR12, HIGD1A,
S100A4, SYNDIG1, PLIN2, RAD51C, POT1, PSMB9, GUCY1A1, CTSS, PGF, RGS20, PRRG2, FAM216A, GLRX3, HLA-DPA1, MRPL42, CRYL1, JAKMIP2, CHMP5, RNFT1, DGUOK, ME2, CENPX, NDUFA7, RWDD1, ABHD6,
PEX7, TSLIG2, CRYZL1, DEF8, CYB5R4, IFIT5, POPDC2, NOLC1, FABP5, CAB39L, TIMM23, RPS6KA3, UQCC1, CIAO1, LIN7B, NDUFB6, STEAP1, HEMK2, CCL14, UBA3, UEVLD, YAF2, PDX1, C19orf53, KCNJ5,
ITGB6, TRAM1, CD300A, SUGCT, WASHC3, SOS1, NDUFA8, ARMC9, AK2, PSMD14, PIGL, ETV6, PXMP4, CTTN, SCP2, PRIM2, ECHDC1, TCTN3, CYB5A, TFPI2, RFC3, HSPA14, ADGRF1, MRPL17, ZBED2,
RPRD1A, SP110, GALNT3, MTHFS, MRPL34, RNF14, POLE2, ZC3H15, UCHL5, METTL5, SLC6A15, IDH3A, ADSL, MRPL18, ARL5A, NUDT11, AGPS, GNB1L, DFFA, SMU1, CD86, ARHGAP29, HSPE1, MPHOSPH6, SRSF10,
INPP1, IFI44, NARS2, SNX16, COPS5, SMIM8, RBX1, EML4, MYBPC1, SCEL, TMEM230, RBMS2, RPP40, EXOC5, WDR73, GTF3C3, NFYA, BMPR2, PLN, ATP6V1C1, CROT, SLC35A3, PTPRM, RABEPK, MTX2,
SERHL2, GEMIN6, PTCD3, KMO, GABPA, MAP3K2, TEX11, IL2RA, PRDX3, NXT1, NOC3L, TEAD3, GLIPR1, GTF2H1, GLUD2, FKBP5, MORC4, FEV, NIT2, RLN1, TNFSF8, APTX, NPY, TAF9B, KPNA4,
COPS8, RIDA, ZNF593, NDUFAF1, CD47, CD164, ANGPTL4, MRTO4, DUS4L, HLA-DRB1, ZNF557, PCID2
